# GSE210476 11 V 10 RUTAECARPINE HUMAN

Organism: Homo sapiens
Source: Enrichr library RummaGEO DrugPerturbations 2025
Set type: genes differentially expressed after treatment with a drug or compound
Resource: https://rummageo.com/

Up-regulated or higher (661):
ANKRD33B, RASGRP1, FAM168A, PIM3, ZWILCH, GRINA, RORB, CDK11B, NSUN2, FAM76B, FTSJ3, INSL3, MASTL, HDIP1, IFI16, GBP2, TIFA, PRPF3, IRAK4, SPAG7, DQX1, VCPIP1, EIF2AK2, IL2RA, NRDE2,
DHRS4, GNB4, ELAPOR1, ACHE, HDGF, STK40, ATG16L1, PANX2, MGAM2, PIH1D2, APOL3, XRCC6, DCP1B, ISOC1, RNASE1, C9orf152, RNASE3, CLEC4D, TMEM255A, IL10RA, NFKB2, HDHD2, TNFAIP3, PHGDH, NRM,
SNX10, SH3PXD2B, VRK2, IDO2, FLT3LG, GPR132, CRISPLD2, N4BP1, STOM, NKG7, RELB, ACSL5, JADE2, RBM23, C1orf122, TRIM22, IFNGR2, UBE2E1, SUPT5H, FAM117A, DYNC1LI1, ARHGEF11, TOM1, PFKFB3, MVP,
TALDO1, GPD2, PSTPIP2, HNRNPH3, CRABP1, SP100, BCL2L14, TBCC, TRAFD1, GCH1, CWF19L2, HSPA2, TRAF1, ETV6, HS3ST3B1, TM9SF4, DNAJB6, CD58, EID2, SCO2, ADGRE1, FOXN2, SHROOM3, SERPINB9, FUBP1,
TRIP10, TIAM2, SERPINB1, SRSF5, ARLN, PPA1, TMED4, C11orf86, MIA3, ZCCHC2, CDC26, ZNRF2, TNFAIP6, DNAJA1, N4BP2L1, GPC5, SRSF12, ZSWIM1, BIRC3, CYB5R3, UBE2O, ERP44, NR4A2, CD44, CEP135,
ZCCHC8, NFE2L2, IDO1, GRID1, CSF2RB, SSB, C4orf33, CLEC4E, CHI3L2, PSMB4, VCP, BTN2A1, SLC39A6, TLR8, SEZ6, SNX20, SAMTOR, HAUS1, LCP2, COA1, CBR1, CCNK, PRKCD, SOX5, HNRNPL,
PHF8, SERPINA1, GRB2, TMEM50A, SLC22A4, HPS5, GCA, SLC31A2, POLD3, SDC4, ING3, WTAP, ARMH3, CCDC17, PSMD4, CFB, SEMA4B, SAMD9L, SELENOK, MSANTD4, GPATCH3, SUSD6, LILRA5, CUL7, NOC3L,
PTGER4, ACLY, TFE3, IBSP, MYPOP, FYCO1, PAN3, NECTIN2, PTPN2, RDH14, ANTXR2, DNAJB4, PTGES3, OAZ2, MT1A, ABCF1, SERTAD3, PTGER2, ARPC3, STK24, STAMBP, ACOX3, TOR1AIP1, SLCO5A1, PTGIS,
RAB29, FMR1, IL15RA, CTSL, PSMA6, PNRC1, FPGS, CXCL9, CCM2L, CD47, ADAMTS17, SMU1, HERC5, EBI3, TP53, POLG2, JAK3, CIAO2B, RNF213, MBNL1, TBC1D22B, LARP4B, HCK, CD40, LRRC49,
WHAMM, TTI2, ELOA, ADAMTS2, CRIM1, POLR1B, RSRC2, TMEM167B, SELENOS, FASTKD5, RASSF4, HRC, LCMT2, RSPO3, MCMBP, RIC8B, CEP19, ZNF487, TIA1, QTRT2, ITGB8, GOPC, PSMC1, UTP23, TPGS1,
OSER1, UBP1, KYNU, GANC, HERC6, ZNF22, TMEM87A, TOR1A, ZBTB2, RAB12, BAZ1A, TMX1, CDK9, TDRD7, PSMC5, RPIA, COXFA4L3, LRRK2, RCHY1, AZIN2, ADAM23, SPOP, CCDC77, KGD4, TMEM165,
IL12B, RFFL, IRAK2, RNF144B, TGDS, HDX, SMAD4, CHMP5, TXN2, IER3, AXDND1, TRIM38, ATXN7L3, RNF114, XPNPEP1, CCDC73, RBM7, PDE4B, IKBKE, NEMP1, CDKN2D, LAPTM4A, PARP14, SEC61G, PRP4K,
IRF1, UFD1, CYP1B1, PLAGL1, ARID5B, GPANK1, BMAL2, FILIP1L, ADGRV1, MED4, ENPP3, PSMA3, LYSMD2, AGTRAP, SLC25A19, STAT3, ACBD5, NFKB1, TBK1, SEC22B, CTLA4, TSFM, DLGAP3, COQ10B, CD82,
FBXO4, PSMB2, DTX3L, NFKBIZ, PPP3CC, ZC3H12A, SPATC1, CMTR1, NUDCD1, ZNF490, SPCS2, COCH, PDCD5, CD2AP, ALAS1, TTC9C, TLE4, MATN4, UBE2D1, IL18, ICAM1, ARAF, TFG, PSMD11, MORC3,
GYPC, NAMPT, ZDHHC18, INSIG2, DTD1, OAS3, SLCO3A1, PSMC2, TNFSF13B, MYD88, AKAP7, ZNF189, TMEM132A, NUP54, ZNF629, PSMB3, MT1H, SMAD1, BRD7, RAPGEF2, WBP11, AHSA1, ATP6V0A2, CCL15, NAB1,
EIF4ENIF1, PPP2R5D, CCP110, PTPRA, ANKRD22, BCL3, CCL5, EXOSC10, PHACTR2, SF3A1, OTUD1, WRNIP1, CFLAR, PREX2, PLEKHG3, KEAP1, XPO1, C5orf22, CSTF3, HERPUD2, DEK, AFG2B, TBC1D9, C11orf71, ERO1B,
LIMK2, PDE9A, H2BC4, CLN5, RELT, DENND3, GCNT2, C5orf15, PAK4, CYP4F8, SESTD1, TNIK, CD80, RFX5, NFKBIB, SMARCA5, CDK5RAP1, EZH2, BCL11B, B4GALT1, IRF2, FUT4, EHBP1L1, DCAF5, PLSCR1,
BIRC2, BUD13, RNF146, PSMD13, CMTM6, AMPD3, SSC4D, DOK6, PNRC2, XAF1, CEP95, SLC71A1, IFIH1, MOB1A, SRGN, CHST2, UGP2, MPZL1, SLC30A7, PSMD3, C1R, PLAA, CYB5R4, GTPBP4, CTSO,
SOCS3, CCL19, STAU1, CELF1, H2BC21, SLC39A8, ADORA2A, PSME2, ADPGK, SQSTM1, ZMIZ2, DAPK1, DTX2, H2AC19, MYH3, GLRX, SLC2A6, MMAA, NUP98, SEC14L3, PSME1, MLLT6, BAZ2A, TNIP1, ROBO1,
TOE1, C1S, NUB1, ACOD1, MT1M, MAP1LC3A, TUT1, SGPP2, ULK2, ZNG1A, HSCB, AIM2, CCL23, BTG3, ANAPC10, LYN, PTGES, MT1E, CYLD, UBA3, CHTF8, UBE2L3, BMP2, PIAS1, DHRS4L2,
CREBRF, RAP2C, PPP1R18, PPFIBP2, PPM1K, RHEBL1, FSTL1, NUP62, TMEM35B, CYP27B1, PNKD, MT2A, PSMB5, RPS10-NUDT3, DVL3, CRTC2, BASP1, UVRAG, MCOLN2, IL10RB, PRICKLE3, TSPAN33, NFE2L3, SAA2, ZUP1,
CASP7, SMAD7, TFEC, CRLF3, LYRM4, DAPP1, USB1, HAPLN3, TNFAIP8, CREG1, FAM219A, CERS6, MANBA, SLC25A37, DDX60, CWF19L1, PEX5L, PSMB1, RAB8A, IFIT5, STK17A, GREM2, PEDS1, RARRES2, RBP5,
ZMYM4, PSME3IP1, JMJD6, BLVRA, ANXA7, MYO1G, NFKBIE, MCPH1, IL1B, RBM17, EML1, FAM3C, NFKBIA, RAB35, PLD2, HSD11B1, PSMB6, ZFHX2, TAF1A, METTL14, LARP7, AKR1B1, DDX59, GTF2B, VTA1,
PIM2, STAT2, GPR162, C1QBP, EXT2, PTX3, FCAMR, DYRK1A, MN1, KDM2A, SLC30A1, SAMD9, RBM22, EBAG9, FASN, XRN1, SDF2, SOD2, SRP54, CCR5, POGLUT1, BCL10, MRPL50, ADAR, GBP4,
PRELID1, EREG, MCL1, CCDC117, RNF19B, USP11, JMJD7-PLA2G4B, WDR49, SPPL2A, MMP14, DLAT, NAT8, MYT1, SLC25A28, PRRT2, RIC1, ST3GAL2, CCDC71L, EPOP, CCL20, MT1G, PDE4DIP, SIK3, RPS6KC1, SBNO2,
MAP3K8, SRI, HMGN1, C1RL, AK2, SDHD, SYNPO, ORAI2, GPR31, PHF23, THG1L, PSMC3, DDX24, SHISAL1, ZFP42, PRAME, SUMO2, ZBTB17, VILL, SF3B2, EYA4, SERPINB8, VSIG10L, MT1F, SNRPG,
ZBTB10, NEDD1, GRAMD1A, ZNF830, ILK, HPN, DRAM1, SLAMF1, XPO5, PKM, LAP3

Down-regulated or lower (364):
A2M, ABAT, ABLIM2, ACSM3, ADGRA3, ADORA1, ADRA2B, AFAP1L1, AHNAK, AIG1, ALDH4A1, ALDH5A1, ALG8, ALOX5AP, AMIGO1, AMY2B, ANK3, ANKH, ANKRD36, ANKRD36C, ANKRD9, ANKS6, ANO5, ANP32A, ANXA9,
AP1S3, APPL2, ARHGEF28, ARHGEF9, ARMCX6, ASGR1, ATIC, ATOSA, B4GAT1, BACE1, BCAT2, BICD1, BIN1, BMP7, BMP8B, BMX, BRD1, BRME1, C1D, C3orf49, CACFD1, CADPS, CALM3, CAMSAP3, CAPRIN2,
CARD14, CC2D2A, CCND2, CCNI2, CCNY, CD22, CD59, CELSR2, CEP83, CFAP126, CHD6, CIMAP3, CLEC18C, CMTM8, CNFN, CNGB3, CNIH3, COL9A1, COQ3, CPXM2, CRABP2, CRADD, CXADR, CYGB, DAD1,
DAND5, DAO, DBNDD1, DCC, DCSTAMP, DEFB124, DENND2C, DEPDC4, DHRS11, DIP2C, DMAC1, DMRTA1, DMTN, DNAAF5, DOCK3, DPH5, DUSP2, EEIG1, EEPD1, EFR3B, EHD3, EIF2D, ENDOU, EPAS1, EPB41L1,
EPHX4, EPN2, EPS8, ERBB4, ERP27, FABP3, FABP5, FAHD2B, FAM13A, FAM156A, FAM219B, FAM53B, FAT2, FBP1, FBXO38, FCRLB, FGD4, FGD5, FGFRL1, FMO1, FMO3, FN3K, GALNTL6, GATAD2A, GGN,
GLCCI1, GLIPR1, GLYAT, GNG7, GOT2, GPAT3, GPC1, GPER1, GPNMB, GPX2, GRIK5, GSTA4, GUCY2C, HAGHL, HHIPL1, HMGB3, HOMER2, HOMER3, HPCAL1, HPGD, HPGDS, HPS4, HS1BP3, HSD17B4, HYCC1,
INPP5A, INPPL1, IQCM, IRS1, ITGA3, ITGAM, ITPK1, ITPKB, IVNS1ABP, KCNAB2, KCNJ1, KCNJ5, KCNQ4, KIAA1210, KIF9, KIFC2, KLF12, KLHL36, KRT10, LASP1, LDLRAD4, LDLRAP1, LGALS12, LGSN, LRATD2,
LRBA, LRP11, LRRC8B, M1AP, MAGEA8, MAN1C1, MAN2A2, MATK, MBOAT1, METTL22, METTL27, MGAT5, MICAL2, MIEF2, MORN2, MPRIP, MPZL3, MRPL37, MTA3, MTAP, MTARC1, MTARC2, MTMR1, MYLK2, MYO1D,
MYO1E, MYO9B, MYOT, MZT2A, NAA16, NAA50, NACC2, NAPEPLD, NCKAP5L, NEDD9, NIBAN2, NIPAL2, NIPSNAP3B, NPIPB9, NRP1, NUDT5, OCSTAMP, OPHN1, OR5T2, OTOA, P2RX1, PCDHGC3, PDE1A, PDE7B, PDK3,
PDXDC1, PER3, PGBD5, PGM1, PIEZO1, PIK3IP1, PINK1, PLA2G15, PLB1, PLCB2, PLCG1, PLCG2, PLEKHG4, PLXDC2, PODXL, PPFIBP1, PPM1L, PPM1M, PPP1R13B, PPP1R16A, PPP2R1A, PPP3CA, PRG2, PRKCA, PRR5,
PRSS16, PSTPIP1, PTPDC1, RAP2A, RAPGEF3, RCBTB2, RFLNB, RGCC, RHOBTB1, RHOBTB2, RILPL1, RIMS3, RIN3, RMDN2, RNF125, RNF227, ROPN1L, RORC, RTN4R, RUSF1, RXRA, SACS, SAMD11, SAP30, SELENOH,
SEMA3D, SEPTIN9, SFMBT2, SH3BGRL3, SH3PXD2A, SH3RF1, SHB, SHMT1, SLC26A11, SLC29A2, SLC35D3, SLC37A2, SLC38A6, SLC39A10, SMYD3, SNED1, SNRPN, SNX32, SOAT2, SOX13, SPATA32, SPON1, SPRR3, SPRY2, SRPK2,
SSBP3, ST6GALNAC6, STARD8, SYK, SYNE1, TBC1D10C, TBC1D4, TBC1D9B, TCTN1, TDRD9, TECR, TEX14, TEX2, THADA, THBD, THRA, TIE1, TM6SF1, TM7SF3, TMC5, TMC6, TMEM117, TMEM120B, TMEM178A, TMEM65,
TMPRSS11D, TMPRSS5, TNFRSF21, TNFSF14, TOB1, TOX2, TPRG1L, TRAM2, TRHDE, TRMT2A, TTC3, TTLL11, UBL4A, UBTD1, UBXN11, UCHL3, USP2, VAT1, VCL, VPS37B, VSIG2, VWF, WEE1, WFS1, XPNPEP2,
XPR1, ZFYVE21, ZNF117, ZNF177, ZNF316, ZNF329, ZNF395, ZNF527, ZNF528, ZNF589, ZNF677, ZNF704, ZNF846, ZNF853

Study: GSE210476
